Organism: Homo sapiens
Source: Enrichr library LINCS L1000 Chem Pert
Set type: genes differentially expressed after treatment with a drug or compound
Resource: https://clue.io/

Up-regulated or higher (41):
AASS ADCY2 ADH5 AOX1 ARHGAP25 ASMT ASRGL1 BMP7 BTF3P11 C11orf71 C2CD2L C2CD5 CACNA1I CACTIN CASP10 CBLL1 CCDC25 CCDC93 CCKBR CCR9 CD33 CENPM CHCHD7 COCH DBH
DSP EDA ELK4 EMILIN1 FBXO9 GPRASP3 GRM1 GYG2 IGSF3 IKBKB JUN KIF2C MIR9-1HG PRCP RETREG2 SLC5A6

Down-regulated or lower (32):
ABCA5, ADA, ALDH18A1, BECN1, BNIP3, BRD3OS, CEBPZ, CLASP2, CLINT1, CRTAP, DNAJC1, DNASE2, FKBP1A, FOXC2, HSPH1, IDUA, IFT81, IPO9, KLHL21, LHX1, LOXL3, MELK, NFIL3, PIGH, PRPF40A,
RNPS1, RRN3, SMYD3, SYTL2, TBC1D1, TRIB1, ZMIZ1

Set: CPC005 A549 6H-rlm-1-127-10.0
